Organism: Mus musculus
Source: Enrichr library Gene Perturbations from GEO
Set type: genes differentially expressed after knockdown, knockout, mutation or overexpression of the named gene
Resource: http://www.ncbi.nlm.nih.gov/geo/

Up-regulated or higher (297):
Abracl, Aco2, Acta1, Acta2, Actc1, Actn1, Actn3, Ahnak, AI506816, Ak1, Akap12, Akr1a1, Aldoa, Ankrd1, Ankrd2, Anxa1, Anxa2, Anxa3, Anxa5, Anxa6, Ap3d1, Ap3s1, App, Arf1, Arf4,
Arl1, Arpc2, Asns, Atp5f1a, Atp5f1d, Atp5if1, Atp6v0e, Basp1, BC031181, Bcat1, Bin1, Brk1, Bsg, Ca3, Cavin2, Ccdc6, Ccn2, Ccnd3, Cd164, Cd200, Cd24a, Cd63, Cd81, Cdc34, Cdh2,
Cdkn1a, Chchd10, Chrna1, Chrng, Cited2, Ckb, Clcn5, Cnih1, Cnn3, Cnot12, Col18a1, Col4a1, Col4a2, Copb2, Cops6, Cox5b, Cox6a1, Cox7a2, Cox7a2l, Crip1, Cs, Csf1, Csnk1a1, Csrp1, Cst3,
Cstb, Ctdsp2, Cxxc5, Dctn2, Ddit3, Ddit4, Ddx21, Dmpk, Dusp1, Eef2, Eif4a2, Elob, Emp3, Eng, Eno1b, Epb41l4aos, Ephx1, Esd, Esyt1, Fggy, Fhl1, Fn1, Foxc2, Fstl1, Fth1,
Ftl1-ps2, Fyn, Gabarap, Gadd45g, Gapdh, Ghitm, Gja1, Glce, Glipr2, Gm10126, Gm10221, Gm12693, Gm15772, GM20341, Gnai2, Gorasp2, Gpx4, Gsn, Gstp1, Guca2b, Hbs1l, Hk1, Hmga2, Hsp90b1, Hspa5,
Hspa9, Ifi27, Igf2, Itgb1, Itm2b, Jund, Mpp1, Kif5b, Klf6, Krt35, Krtap5-1, Lamp1, Laptm4a, Lats2, Ldha, Lgals3, Lima1, Lims1, Lmna, LOC100044627, Lpl, Lrp1, Lsm7, Maged1, Marcks,
Mela, Midn, Mmp14, Morf4l2, Pfn2, Mrpl52, Myadm, Mybph, Myh9, Myl1, Myl12a, Myl12b, Myl4, Myl9, Mylpf, Myog, Naca, Nars1, Ndfip1, Ndufa2, Ndufa5, Ndufb8, Ndufs3, Nes, Nipsnap2,
Nisch, Npc2, Oaz1-ps, P4ha1, Pcdhga10, Pcolce, Pdhb, Pdpn, Peg3, Pfkl, Pgam1, Pgk1, Phlda1, Phlda3, Ppib, Prl2c2, Prl2c3, Prnp, Prrc1, Psat1, Psmd6, Psmd8, Ptges3, Lars1, Pttg1ip,
Rab11a, Rab18, Rabac1, Rac1, Rcn2, Reep5, Retreg1, Rhob, Rnaset2a, Rnf11, Rpl10a, Rpl18, Rpl19, Rpl22l1, Rpl27a-ps4, Rpl28, Rpl36, Rpl36a, Rpl37a, Rpl41, Rpl7a, Rplp1, Rps10, Rps24, Rps26,
Rps27a, Rps27rt, Rps28, Rrp1, S100a11, S100a4, Sar1a, Sars1, Sat1, Sct, Sdc4, Sec24c, Sec31a, Sema3e, Septin9, Serinc1, Serinc3, Serpinb6a, Serpinf1, Serpinh1, Sf3a2, Sf3b5, Sft2d1, Sgca, Sgta,
Shisa5, Slc35b1, Slc39a7, Slc3a2, Slc6a6, Slc6a9, Snx3, Sparc, Sptan1, Sqstm1, Ss18, Sstr3, Stbd1, Stx7, Sugt1, Tbrg1, Tgfb1i1, Timm13, Timm23, Tle5, Tmed7, Tmem259, Tmem43, Tmsb4x, Tnnc1,
Tnni1, Tnnt1, Tnnt2, Tpi1, Tpm1, Tpt1, Tsc22d1, Tspan31, Tuba1a, Tubb2a, Txnrd1, Tyms-ps, Ubc, Ubl5, Uqcr11, Uqcrc1, Uqcrh, Utp3, Vcl, Wls, Xpot, Zwint

Down-regulated or lower (303):
1810009A15Rik, Ackr3, Actb, Actg1, Actg2, ADSS, Ahcy, Aifm1, Ak2, Alg3, Alyref, Anapc5, Ankrd10, Anln, Anp32b, Arf5, Arglu1, Arl2bp, Arln, Dok1, Atp1a1, Atp9a, Atxn7l3, AU020206, BC094435,
Bckdk, Bub3, C5ar1, Calm1, Cbfb, Cbx6, Ccnb2, Ccne1, Cct4, Cdc20, Cdc6, Cdca7, Cdk2ap1, Cdt1, Cenpv, Cfl1, Ckap2, Cks1b, Cks2, Clic1, Cog6, Col5a2, Cox17, Cox7c, Ctbp1,
Ctps1, Ctsd, Ctsl, Cttn, Cyth2, D17H6S56E-5, Daglb, Dbi, Dcaf1, Dctpp1, Ddah2, Ddx18, Ddx39b, Dek, Dhx9, Dnajc7, Dscaml1, Dynll1, Ect2, Eef1a1, Efnb2, Ehmt2, Eif1, Eif2s1, Eif4a3,
Elavl1, Emg1, Emp1, Erh, Errfi1, Ewsr1, Ezh2, F2rl1, Fbl, Fignl1, Fkbp1a, Fkbp3, Fkbp4, Fosl1, Gal, Gar1, Rgs16, Git1, Gm10845, Gm11353, Gm11847, GM19286, Gm7426, Gps1, Gsk3a,
H19, H2ac6, H2af-ps2, H2az1, H2az2, H3c11, H3c2, H3f3b, Hat1, Hdgf, Hint1, Hmgb2, Hmgb3, Hmgn1, Hmgn2-ps1, Hnrnpa2b1, Hnrnpd, Hnrnph1, Hnrnpm, Hpcal1, Hsp90aa1, Hsp90ab1, Hspd1, Id2, Idh2,
Ifitm3, Impdh2, Isyna1, Itga3, Itgb4, Kcnn4, Kif23, Klf5, Larp1, Lgals1, Llgl1, Lmo4, LOC674800, LOC67527, Lsm8, Lsp1, Magoh, Map2k3, Mapk6, Marcksl1, Mat2a, Mcm2, Mcm3, Mcm4, Mcm5,
Mcm7, Mdh2, Mdm4, Mest, Mrpl12, Mrpl13, Mrpl34, Msln, Mtch1, Mycn, Myef2, Myf5, Myo1c, Myod1, Nhp2, Nomo1, Nono, Nop10, Npm1, Npnt, Nt5dc2, Nucleolin, Nup62, Nutf2, Otud4,
Pabpc1, Pcbp2, Pcna, Pdgfa, Pdia3, Pdia6, Pfdn6, Pim3, Pip4p2, Plaur, Plk1, Plk3, Plp2, Pold2, Polr2f, Ppia, Ppm1g, Ppp1r14b, Prc1, Prdx1, Prdx4, Prdx6, Prdx6b, Prim1, Psma2,
Psma3, Psma4, Psma5, Psmb7, Psmd14, Psmd4, Psmd7, Ptgr1, Ptma, Rack1, Rad21, Ran, Ranbp1, Rasa3, Rbbp4, Rbbp7, Rbm17, Rbm3, Rbmxl1, Rcc1, Rcc2, Rnps1, Rpa1, Rpl12-ps1, Rpl23a,
Rpl5, Rpl6, Rplp0, Rps2, Rps27, Rps3, Rps6, Rps7, Rrm2, Rsl1d1, Ruvbl2, Samm50, Selenoh, Sema7a, Sf3a3, Sfr1, Spp1, Slc25a4, Slc25a5, Smarcc1, Snrpa, Snrpb, Snrpd2, Snrpg, Snu13,
Sod1, Sox11, Spats2, Sprr2i, Srm, Srrt, Srsf2, Srsf6, Ssr3, Ssrp1, Stmn1, Stoml2, Strap, Sumo3, Tagln2, Tceal9, Tead2, Tiparp, Tk1, Tmed9, Tmem119, Tmem37, Tmsb10, Tmx1, Tomm5,
Tra2b, Trim27, Trim28, Tsen34, Tspo, Tssc4, Tuba1b, Tuba1c, Tubb5, Tubg1, Txn1, Tyms, U2af1, U2af2, Uba2, Ubb, Ube2s, Ubqln1, Uhrf1, Uqcr10, Usp1, Vars1, Vasp, Vdac3, Wdr77,
Ybx1, Zfp706, Zzz3

Set: Pfkl OE mouse GSE273 sample 228
Study: GSE273
